Gallic acid (hydrate)_SW480
Homo sapiens, Harmonizome dataset Tahoe Therapeutics Tahoe 100M Perturbation Atlas

Gallic acid (hydrate) perturbation in SW480 cell line (Tahoe Therapeutics)

Set type: drug perturbation
Association: gene-drug perturbation associations by differential expression of gene following drug perturbation
Measurement: gene expression by RNA-seq

Increased expression (100):
- HSP90AA1 (heat shock protein 90 alpha family class A member 1)
- PTMA (prothymosin alpha)
- NKD1 (NKD inhibitor of Wnt signaling pathway 1)
- ROBO2 (roundabout guidance receptor 2)
- AKAP12 (A-kinase anchoring protein 12)
- ENO1 (enolase 1)
- HSP90AB1 (heat shock protein 90 alpha family class B member 1)
- RPS6 (ribosomal protein S6)
- VIM (vimentin)
- WWOX (WW domain containing oxidoreductase)
- CDK6 (cyclin dependent kinase 6)
- RPS8 (ribosomal protein S8)
- TPT1 (tumor protein, translationally-controlled 1)
- RPL37A (ribosomal protein L37a)
- HSPD1 (heat shock protein family D (Hsp60) member 1)
- IMMP2L (inner mitochondrial membrane peptidase subunit 2)
- RPS12 (ribosomal protein S12)
- RPL23 (ribosomal protein L23)
- RAD51B (RAD51 paralog B)
- CCND1 (cyclin D1)
- SET (SET nuclear proto-oncogene)
- MT2A (metallothionein 2A)
- RPL35A (ribosomal protein L35a)
- SDK1 (sidekick cell adhesion molecule 1)
- RPL26 (ribosomal protein L26)
- HNRNPU (heterogeneous nuclear ribonucleoprotein U)
- SKAP1 (src kinase associated phosphoprotein 1)
- CENPF (centromere protein F)
- ASPH (aspartate beta-hydroxylase)
- PA2G4 (proliferation-associated 2G4)
- NPM1 (nucleophosmin 1)
- HNRNPA2B1 (heterogeneous nuclear ribonucleoprotein A2/B1)
- ADGRL2 (adhesion G protein-coupled receptor L2)
- DNAJC5 (DnaJ heat shock protein family (Hsp40) member C5)
- SERBP1 (SERPINE1 mRNA binding protein 1)
- EXOC4 (exocyst complex component 4)
- RPS17 (ribosomal protein S17)
- PDE4D (phosphodiesterase 4D)
- RBP1 (retinol binding protein 1)
- RPLP2 (ribosomal protein lateral stalk subunit P2)
- SYT1 (synaptotagmin 1)
- SMARCC1 (SWI/SNF related BAF chromatin remodeling complex subunit C1)
- TUBA1B (tubulin alpha 1b)
- RPS25 (ribosomal protein S25)
- NAV2 (neuron navigator 2)
- TMSB10 (thymosin beta 10)
- SPATA13 (spermatogenesis associated 13)
- SLC5A3 (solute carrier family 5 member 3)
- LDHA (lactate dehydrogenase A)
- RPS13 (ribosomal protein S13)
- YWHAB (tyrosine 3-monooxygenase/tryptophan 5-monooxygenase activation protein beta)
- RABGAP1L (RAB GTPase activating protein 1 like)
- RPS27A (ribosomal protein S27a)
- KRT18 (keratin 18)
- NOP56 (NOP56 ribonucleoprotein)
- RPL9 (ribosomal protein L9)
- CDH13 (cadherin 13)
- CBX3 (chromobox 3)
- IPO7 (importin 7)
- RPS3 (ribosomal protein S3)
- RPS19 (ribosomal protein S19)
- XRCC5 (X-ray repair cross complementing 5)
- EIF3A (eukaryotic translation initiation factor 3 subunit A)
- ZBTB20 (zinc finger and BTB domain containing 20)
- CALM2 (calmodulin 2)
- NPAS2 (neuronal PAS domain protein 2)
- MRPS6 (mitochondrial ribosomal protein S6)
- TPM4 (tropomyosin 4)
- DSPP (dentin sialophosphoprotein)
- ROCK2 (Rho associated coiled-coil containing protein kinase 2)
- CALM1 (calmodulin 1)
- RPL31 (ribosomal protein L31)
- CD44 (CD44 molecule (IN blood group))
- RPL36A (ribosomal protein L36a)
- TOP2A (DNA topoisomerase II alpha)
- EIF5B (eukaryotic translation initiation factor 5B)
- SMURF2 (SMAD specific E3 ubiquitin protein ligase 2)
- RPL37 (ribosomal protein L37)
- RAN (RAN, member RAS oncogene family)
- TUBB4B (tubulin beta 4B class IVb)
- TMSB4X (thymosin beta 4 X-linked)
- DIAPH2 (diaphanous related formin 2)
- RPL10A (ribosomal protein L10a)
- ANO1 (anoctamin 1)
- MKI67 (marker of proliferation Ki-67)
- FHIT (fragile histidine triad diadenosine triphosphatase)
- BACE2 (beta-secretase 2)
- EGFR (epidermal growth factor receptor)
- SMC1A (structural maintenance of chromosomes 1A)
- CCT6A (chaperonin containing TCP1 subunit 6A)
- LOC102724023 (glutamine amidotransferase class 1 domain containing 3B)
- WDR43 (WD repeat domain 43)
- NTSR1 (neurotensin receptor 1)
- BCL2L1 (BCL2 like 1)
- CTDSPL (CTD small phosphatase like)
- FRMD5 (FERM domain containing 5)
- HMGB1 (high mobility group box 1)
- SAMD4A (sterile alpha motif domain containing 4A)
- LRMDA (leucine rich melanocyte differentiation associated)
- TNS3 (tensin 3)

Decreased expression (100):
GAPDH POLR2A ESYT2 PABPC1 MORF4L2 RBM39 P4HB GOLGA4 ARF4 EEF2 SLC2A3 GARS1 EZR PCBP2 UBA6 OGA RICTOR BIRC6 ETNK1 KMT2E KMT2C SEC31A TRA2A IARS1 MARCHF6
NDRG1 DDIT4 EGR1 SETD5 PDE8A HSP90B1 CEMIP2 BRWD3 ASNS PIK3C2A HELZ GLG1 COG5 NUP58 H1-0 RAB6A ARHGEF12 COPA AP3B1 JMJD1C RAB1A P4HA1 WDR45B MON2 KDM3A
PTPRN2 MXD1 WDFY2 BAZ2A WASF2 COPB1 GFPT1 ADAM17 CEP95 HSPA5 TMEM41B ZNF292 ERRFI1 NF1 SRP54 ZMYM2 COPB2 PAN3 NKTR SUCO TNKS PPFIBP1 SBF2 BHLHE40 FHIP1A
ACBD3 ABHD2 ASAP2 LUC7L3 RIOK3 NPTN USP34 RLF SPRED2 IFRD1 EFNB2 PDGFA SPAG9 RBPJ ARID4B WDR26 TNFRSF10B MAP4K3 DIAPH3 DLG1 AFDN DDIT3 UBC HDLBP LCORL
